Organism: Homo sapiens
Source: Enrichr library LINCS L1000 Chem Pert Consensus Sigs
Set type: genes differentially expressed after treatment with a drug or compound
Resource: https://maayanlab.cloud/sigcom-lincs/#/Download

Up-regulated or higher (244):
LBH, PFKFB3, ST6GALNAC2, SCAF11, PPA1, SPP1, CKAP4, GLIPR1, IGF2BP3, BLNK, ENTPD4, KCNK12, TUBA4A, HSD11B2, PALLD, EBAG9, ST6GAL1, HPRT1, DEPTOR, COL4A5, SLC7A7, SH3BGRL, LEPROT, SPG11, MATN2,
EVI2A, KCNJ16, GOLGA8A, SLC24A3, FOXO4, HAUS2, REG1A, ABHD2, RBM34, CRISP3, RARRES2, ACKR3, CPE, PRDX4, RHOBTB3, KIF13B, SYT1, CLCN4, VAV3, PVALB, RGS13, SEMA3B, PAPSS1, CST1, KRT23,
KLHL21, CYP2J2, SUPV3L1, MYCN, IFI6, AIM2, ORM1, SGCE, ADD3, LCN2, LIMS1, CDA, ACTC1, PAX5, PEG10, ANKRD11, ISG15, AMOTL2, DBI, NVL, UBE2A, NOTCH2NLA, TMEM243, EHD3, ACTG2,
ZIC1, PROM1, CREB3L2, GNLY, CBX5, LMO2, ABAT, CEBPA, PIP, CEBPD, F3, CAPN6, NCAM1, RCN1, QPRT, SEMA5A, TFF3, ENPP1, SEC31A, MAGED2, TOMM20, SCG5, MARCKS, COL11A1, CRISPLD2,
IFI16, IPO13, CD79A, NUAK1, POLR2I, IDI1, NUSAP1, ZNF185, ITGAV, PPBP, GALNT6, SCD, ACTA2, TPCN1, GALNT7, KRAS, C2CD2, ABCC5, ABHD6, ZNF91, MXI1, GOLIM4, TRPM4, BTG1, TNFSF10,
KIF20A, IRS1, RCBTB2, HNRNPL, RBM47, MEIS1, PPM1H, P3H2, TNS3, ZBTB20, WASHC4, COG7, DUSP3, PTCH1, NEFM, MAFB, S100A8, MFSD1, PRDX2, NACC2, EYA2, STK39, S100A11, LITAF, ATP2A2,
MAGEH1, PTPRD, LPCAT1, SLC30A1, DEGS1, WDR37, SPATS2L, BID, SPINK1, SRGAP2, SUCO, PAN2, MT1X, CYBA, PPP1R3C, SLC38A1, PTN, NELL2, USP6NL, FST, CST4, STEAP3, LYN, TSPAN5, XPOT,
SPRR3, PXN, APOB, TPPP3, SLC39A6, CDKN1B, LAP3, P3H4, STXBP2, PRR15L, ATP6V1G1, ADGRG2, TRIO, MSRB2, RAB29, SHLD2, RAP2A, MNT, EPHB2, TBC1D9, PRPF4, BCAS3, S100P, VSNL1, TCN1,
SLC6A14, CEACAM6, COPG1, ADO, HMGN3, SFRP1, BBX, ASS1, SLC2A10, CTPS1, SCPEP1, SLC1A1, STUB1, NUPR1, PGAM1, PPFIBP2, MGAT2, BASP1, EIF2S3, GATM, PPP3CA, TGFBI, PF4, GPX2, ROBO1,
FKBP11, OSBPL10, FKBP5, CAST, TMT1A, CLDN1, TATDN2, TPST2, TEX10, PLAAT4, WWC3, CSRP2, RARRES1, UPF3A, FHOD3, WNT5A, S100A9, KRT19, ALAS2

Down-regulated or lower (248):
FHL1, SFTPC, DAPK1, ITGB1BP1, DNAJA2, GIMAP5, MYO5A, TMEM230, PRPF19, PCK1, LDHA, CD59, CRCT1, SNRPB, TSPAN7, VPS35, SCRG1, RND1, AKAP12, CXCL10, PCSK1N, FABP4, FADS2, HP, HOPX,
LCK, TM4SF1, MAP7, TLR4, IMPA2, SELL, PDAP1, ERGIC3, SPR, PEA15, GIMAP6, DNAJA3, SCN3A, CHI3L2, FOSL1, CILP, DNM1L, PCNA, MAGEA4, SGCB, IL33R, TRAT1, CYP3A5, NELFCD, ARL2,
APOC1, PTPRN2, GJA1, SNX10, ZNF277, STX1A, HIPK3, LAMP3, NFIB, JCHAIN, ENG, CHPT1, PHB2, PTGIS, MS4A4A, PMP22, TAF9B, CTNND1, CLEC2B, MOXD1, HMOX2, HLA-C, NPM3, TSC22D1, PSMD13,
PPARG, ALG8, CX3CL1, CDC42EP4, HPGD, EPCAM, NARS2, NID1, CLEC3B, MLPH, EFNA1, A2M, TACC1, BCL2A1, STIP1, AGTR1, ACTB, ASCL1, MSMB, FKBP1A, GASK1B, DLD, DLST, CCN2, CLN5,
GCH1, MMP12, TGFBR3, DHCR7, SDC4, CCL18, TRAPPC3, YES1, CPB1, CD69, RFTN1, SLC2A4RG, GAPDH, FBLN5, SPON1, DUSP5, CHMP6, C1RL, ARHGAP29, TNFRSF21, PRMT1, TMOD3, CLNS1A, CCR7, DDHD2,
FASN, AQP1, PTX3, KDM3A, GEM, RETSAT, CLPX, AKR1C3, ADGRF5, AHNAK2, NRN1, DNAJA1, HLA-B, DEPP1, SOAT1, DLC1, STAP1, SIRT3, RAD23B, AEBP1, MSX1, ALDH1A1, DSP, RHOB, FGF9,
GPR88, EMCN, SLC25A6, RAG1, SOX9, SELE, GSTA4, CAV1, SMARCD2, SRPX, UQCRC2, STK10, CLIC5, PKP3, THAP12, PNRC1, G6PD, ARPP21, IL13RA2, ZNF217, HOXC6, SFTPA2, RPS6KA1, NSFL1C, RPL3,
IER3, TYRP1, ESM1, ADAMTS5, PAEP, PAK1, TRAF1, FCER1A, ARPP19, HSPA8, IGLL1, PCSK1, HGS, MYO5C, ANXA10, CDK2AP1, CYTIP, LYVE1, SFTPB, ECI2, GIMAP4, KRT1, CD53, MRPS2, ADH1B,
BTBD3, MCTP1, PPL, LUM, SFN, LGALS3BP, AAGAB, CA3, P2RY14, CD36, DSG1, SRC, ILF2, HMGA1, HLA-F, MYH10, GCLM, LAPTM4B, ADA, GPR171, NQO1, AQP4, CD200, TFAP2C, DOCK10,
SCAMP1, PLIN2, CXCL5, COL18A1, EFHD1, TYR, HLA-DQB1, DYRK3, LTB, PRAME, CTTN, CCDC86, EDNRB, DOCK4, TIMP1, THBS2, ATP9A, KRT7, PSMB8, AXL, GAB2, EEF1A2, ENPP2

Gene list: PD-153035
